Gene set: BC-33-BM51_0.1uM
Species: Homo sapiens
Database: Harmonizome dataset NIBR DRUG-seq U2OS MoA Box Gene Expression Profiles
Description: Dose=0.1uM, 5-fluoro-2-(2-fluoro-4-methylsulfanylanilino)-N-[(2S)-2-hydroxypropoxy]-1-methyl-6-oxopyridine-3-carboxamide, Mitogen-Activated Protein (MAP) Kinase Kinase (MEK) Inhibitors;Inhibitors of Signal Transduction Pathways targeting MAP2K7 (Novartis, 16666652)
Link: https://pubchem.ncbi.nlm.nih.gov/compound/16666652
Set type: drug perturbation
Association: gene-drug perturbation associations by differential expression of gene following drug perturbation
Measurement: gene expression by RNA-seq

Increased expression (10):
MYL6, ID3, CRYAB, TNNT1, FTL, MYL2, TMSB10, PDLIM1, COPE, RBP1

Decreased expression (2):
- TGM2 (transglutaminase 2)
- RAB7B (RAB7B, member RAS oncogene family)
